Differentially Expressed Proteins In Cerebrospinal Fluid Of 5 Wk R6/2 Mice PXD004973
Mus musculus, Enrichr library HDSigDB Mouse 2021

Set type: gene signatures collected for Huntington's disease research
Resource: https://www.hdinhd.org/

Genes (84):
Abhd14b Acad9 Acly Acot1 Acot4 Acot6 Acp1 Adamts3 Adh5 Aldh1l1 Aldh1l2 Blvra Camk2b Capn2 Cct6a Cfi Chd8 Cp Dennd5b Dnah11 Dsp Eci1 Eif1 Eif1b Eif4a2
Eif4b Elavl2 Elavl4 Fbln5 Frmd6 Ggact Hars2 Hcrt Hnrnpm Hsp90aa1 Inpp4b Itih1 Itpr1 Itpr3 Krt2 Lama4 Lgals3bp Lrp1 Ly6h Mdh2 Mpi Myoc Ndufs8 Nipsnap1 Opcml
Pfdn2 Phgdh Pik3ip1 Pitpna Pitpnb Pkm Pls1 Pls3 Plvap Pmch Polr2a Ppargc1a Ppil2 Ppp5c Prrt3 Rabggta Rbbp9 Reln Rhog Rnase4 Sema6d Snd1 Snta1 Sorl1 Spock1
Sptan1 Sv2a Syne1 Thop1 Tst Ugp2 Uqcrb Uqcrq Vps35
